Organism: Homo sapiens
Source: Harmonizome dataset LINCS L1000 CMAP CRISPR Knockout Consensus Signatures
Set type: gene perturbation
Association: gene-gene associations by differential expression of gene A following perturbation of gene B
Measurement: gene expression by L1000 assay

Increased expression (248):
PCNA, MAGEA3, CAV1, ZNF281, TYMS, FGG, NOP56, POSTN, SLPI, CD200, TRIB3, MFAP5, S100A9, DDX21, APOD, ENAH, KRT81, SIRPA, TTN, CP, ARNT2, FGB, SLC16A1, CLEC2B, FXYD5,
FGA, RGCC, ME2, FABP4, RNPS1, KRT23, NID1, SLC2A3, FKBP4, OXA1L, ORM1, GJA1, EHHADH, S100A7, ADGRG2, PDE4B, AKR1B10, CKAP4, SCGB1D2, CXCL10, EMP1, CHAC1, DNAJA3, ITM2A, SLC39A14,
KRT14, PDE4DIP, PELI1, DNAJB6, G0S2, MYBPC1, SLC35G2, SCGB2A1, TWIST1, TSPAN7, CSNK2A1, DNAJA1, IGF2BP3, PFKFB3, COL11A1, CRABP2, KRT17, RGS5, IDH3B, TMEM45A, GRB7, TM4SF1, ABHD3, PGAM1, CYP26B1,
SNRPB, GLS, COL5A2, MID1IP1, PLCXD1, CNN3, PEG3, CCDC86, SERPINB2, IL1RN, IRS2, SLC23A2, ELANE, C1S, STAM, BTG3, TFRC, LRRFIP1, SFRP4, PBX1, ADM, MTA1, ZFPM2, SPINK1, PRAME,
IFI44L, MN1, FGF9, LAPTM4B, ANKRD10, GABRP, COL3A1, PDE8B, RABGGTB, HNRNPH1, CSRP3, VSNL1, ADAM10, KLHL41, PIP, NSFL1C, ELP1, TNFAIP6, PTBP2, DDR2, CYP4B1, JMJD6, YWHAE, CDK2AP1, DIPK1A,
EEF1A2, FMOD, CAV2, COL5A1, TUT4, EREG, HSPH1, DUSP5, GABBR1, TGFBR3, MELK, EMC2, CCL4, COL15A1, GEM, HEG1, ETS1, CLIC5, CFH, ASPN, DDX3Y, COL1A2, TPM2, CALR, TSC22D2,
CKS1B, CKM, OXTR, SCPEP1, CRABP1, SLN, ADA, PTPRA, PRTN3, LRIG1, EXT1, TFAP2C, SLC1A3, DCN, RBM26, GBA1LP, RBCK1, HSPB7, CALML5, ASPH, RAN, SSX1, TCF4, FOXO1, PSMB5,
TCP1, CHGB, ACTC1, AHDC1, CDS2, TAGLN, KRT6A, ZMYM2, PCDH9, UCK2, GBP2, AHSA1, STC2, ZNF654, KCNN3, PMAIP1, LY6D, VGLL4, ZBTB35, GSDMB, MYL1, SSPN, PLIN1, NCK1, CBS,
HNRNPA0, RAB8B, PXDN, SERPINB8, CDC123, ACTA1, PANK2, KRT15, SH3BGRL, DHX9, SNAI2, MAGEA12, PPP1R15A, SNX5, THBS2, SLC7A7, CCT3, PRNP, TMEM230, ATP1A2, EN1, REV3L, CHORDC1, RECK, MYOM1,
EIF1B, GRIA2, MFGE8, ADAMTS5, CYP11B1, EP300, CCL8, OLFML2A, NTRK2, HSPA9, TLN1, CEACAM1, LHFPL2, VPS16, TRIM22, TNF, CTDSPL, BEX1, GASK1B, MRPS28, AHCYL1, PDE4A, SRRM2

Decreased expression (250):
MAP7 FBP1 SORL1 EPCAM TXNIP SLC39A8 LSM5 TXNDC9 SLC25A46 IGFBP2 TMT1A CRYBG1 TFF1 VAMP8 TFPI2 SLC44A4 LYZ OLFM4 GALNT6 ANPEP CDH1 SLC3A1 TJP2 CXCL14 AGR2
KRT18 CSTA CLU TFF3 SPINT2 PCCA DACH1 CST3 NSDHL AMACR QPCT SPINK4 NDUFB7 SERPINA1 TCTA CYBA ACP3 CETN2 BLTP2 PPM1H TACSTD2 MT1E CLDN3 EXPH5 ZNF185
EFNB2 CGA TUBB2A DHRS2 TM7SF2 CAMK2N1 AQP3 APLP2 DCXR SERPINB6 MYCL LPCAT1 ADIRF LTBP1 TSPAN1 STK39 ATP2A3 UCP2 TARP NUSAP1 AAMDC BCR PRKACB DAP CNDP2
TCIM KRT20 TOMM34 SORD CAB39 CPA3 IFT20 NFE2L2 CPVL NMU KCNJ15 CCL19 AOC1 COBLL1 TFPI CTSC ID1 SC5D VDAC1 R3HDM4 IL7R FLOT2 GMDS NANS NEBL
AKR7A3 CHN2 SLC27A2 HCLS1 SHROOM2 ABHD11 KRCC1 REG1B PDCD4 ANO10 PRDX2 ZDHHC4 SEMA4D NETO2 GBA3 BASP1 MAOB TSPAN13 CREBL2 CAVIN2 BIRC2 PSME1 IFRD2 GLYAT TOR1A
MLPH MXD4 RETREG1 BHLHE41 CLEC7A GRN MMP1 CD3D CMPK1 RASGRP1 IL1R1 PPBP NDUFB1 NNMT PITPNC1 IMPA2 UBE2E3 KRT8 RFK HMGB3 REG1A SSX2IP ODC1 CHMP6 AP2S1
FGFR3 FAXDC2 GNG10 CANT1 PCP4 EOLA2 BCAS1 SERPINE2 DNASE1L3 SLC20A1 BANK1 SLC16A6 RAB17 ABHD2 FOLH1B MYRIP BPHL MAP3K5 TNFAIP3 MUC2 LLGL2 ASB13 SNHG32 ZSCAN16 GPX1
SEL1L3 LGALS1 SPINT1 SH3GLB2 AQP1 CRYL1 CCNG2 MOCS2 BLNK FKBP5 THAP12 TLE1 TMPRSS2 LRBA TRAPPC2L PLBD1 ZMIZ2 SLC12A2 PEX10 GTPBP8 AVL9 SFTPA2 TBC1D9 MT1F GZMK
SMAGP RLIG1 NAT1 VWA5A MAD1L1 CAPG MEPCE GUCY1A1 CNPPD1 HAMP TTC39A TCEAL1 MT1H CDKN1B COMMD8 SLC22A4 SDHAF3 MAL KLK3 WASHC3 SIGIRR NUDT4 SELENOW TMEM106C GNG11
DNAJC15 NPR3 HERPUD1 SLCO4C1 DMBT1 ZFAND1 SLC4A4 SLC2A4RG MED7 ICA1 LGR4 SLC30A9 TSPAN12 NPY PTPRK TYROBP TMEM176B ID4 ELF3 TMEM14B HDHD3 ZBTB18 EPB41L4B ATP6AP1 MAPK13

Gene list: MATK
megakaryocyte-associated tyrosine kinase. The protein encoded by this gene has amino acid sequence similarity to Csk tyrosine kinase and has the structural features of the CSK subfamily: SRC homology SH2 and SH3 domains, a catalytic domain, a unique N terminus, lack of myristylation signals, lack of a negative regulatory phosphorylation site, and lack of an autophosphorylation site. This protein is thought to play a significant role in the signal transduction of hematopoietic cells. It is able to phosphorylate and inactivate Src family kinases, and may play an inhibitory role in the control of T-cell proliferation. This protein might be involved in signaling in some cases of breast cancer. Three alternatively spliced transcript variants that encode different isoforms have been described for this gene. [provided by RefSeq, Jul 2008] (NCBI Entrez Gene Database, 4145)
Link: https://ncbi.nlm.nih.gov/gene/4145
